Organism: Homo sapiens
Source: Harmonizome dataset Tahoe Therapeutics Tahoe 100M Perturbation Atlas
Set type: drug perturbation
Association: gene-drug perturbation associations by differential expression of gene following drug perturbation
Measurement: gene expression by RNA-seq

Increased expression (100):
- HSP90AB1 (heat shock protein 90 alpha family class B member 1)
- MEIS2 (Meis homeobox 2)
- HSP90AA1 (heat shock protein 90 alpha family class A member 1)
- EEF2 (eukaryotic translation elongation factor 2)
- LPIN1 (lipin 1)
- RPL3 (ribosomal protein L3)
- NCOR2 (nuclear receptor corepressor 2)
- NFE2L1 (NFE2 like bZIP transcription factor 1)
- PTEN (phosphatase and tensin homolog)
- ATP2B4 (ATPase plasma membrane Ca2+ transporting 4)
- RPS2 (ribosomal protein S2)
- SRRM2 (serine/arginine repetitive matrix 2)
- MYCN (MYCN proto-oncogene, bHLH transcription factor)
- VEGFA (vascular endothelial growth factor A)
- ERBIN (erbb2 interacting protein)
- EEF1G (eukaryotic translation elongation factor 1 gamma)
- WDR43 (WD repeat domain 43)
- PCBP2 (poly(rC) binding protein 2)
- MAP1B (microtubule associated protein 1B)
- SP100 (SP100 nuclear body protein)
- PABPC1 (poly(A) binding protein cytoplasmic 1)
- POTEF (POTE ankyrin domain family member F)
- HSPD1 (heat shock protein family D (Hsp60) member 1)
- PNN (pinin, desmosome associated protein)
- SEPTIN9 (septin 9)
- NPM1 (nucleophosmin 1)
- RUNX1T1 (RUNX1 partner transcriptional co-repressor 1)
- DDX60L (DExD/H-box 60 like)
- SLITRK6 (SLIT and NTRK like family member 6)
- FHIT (fragile histidine triad diadenosine triphosphatase)
- MED13L (mediator complex subunit 13L)
- SFTPA2 (surfactant protein A2)
- HNRNPDL (heterogeneous nuclear ribonucleoprotein D like)
- GOLGA4 (golgin A4)
- ENAH (ENAH actin regulator)
- MAP4K4 (mitogen-activated protein kinase kinase kinase kinase 4)
- BCLAF1 (BCL2 associated transcription factor 1)
- PRRC2C (proline rich coiled-coil 2C)
- RPL4 (ribosomal protein L4)
- ZC3HAV1 (zinc finger CCCH-type containing, antiviral 1)
- PNPT1 (polyribonucleotide nucleotidyltransferase 1)
- FTH1 (ferritin heavy chain 1)
- GPC5 (glypican 5)
- TPM3 (tropomyosin 3)
- RO60 (Ro60, Y RNA binding protein)
- MX2 (MX dynamin like GTPase 2)
- MAP3K1 (mitogen-activated protein kinase kinase kinase 1)
- HSPA8 (heat shock protein family A (Hsp70) member 8)
- PPP1R15A (protein phosphatase 1 regulatory subunit 15A)
- KIF26B (kinesin family member 26B)
- B2M (beta-2-microglobulin)
- NFKB1 (nuclear factor kappa B subunit 1)
- EEF1A1 (eukaryotic translation elongation factor 1 alpha 1)
- YWHAG (tyrosine 3-monooxygenase/tryptophan 5-monooxygenase activation protein gamma)
- DNM3 (dynamin 3)
- DSTN (destrin, actin depolymerizing factor)
- SH3RF1 (SH3 domain containing ring finger 1)
- PSME4 (proteasome activator subunit 4)
- FMNL2 (formin like 2)
- CCNL1 (cyclin L1)
- SPATS2L (spermatogenesis associated serine rich 2 like)
- BCAS3 (BCAS3 microtubule associated cell migration factor)
- DHX40 (DEAH-box helicase 40)
- PUM1 (pumilio RNA binding family member 1)
- RPL21 (ribosomal protein L21)
- ZFHX3 (zinc finger homeobox 3)
- ZNF146 (zinc finger protein 146)
- JUP (junction plakoglobin)
- AP2B1 (adaptor related protein complex 2 subunit beta 1)
- RET (ret proto-oncogene)
- RTN4 (reticulon 4)
- LGALS3BP (galectin 3 binding protein)
- ASPH (aspartate beta-hydroxylase)
- TNRC6B (trinucleotide repeat containing adaptor 6B)
- DGKH (diacylglycerol kinase eta)
- COL6A1 (collagen type VI alpha 1 chain)
- PTPRE (protein tyrosine phosphatase receptor type E)
- VIRMA (vir like m6A methyltransferase associated)
- TMTC2 (transmembrane O-mannosyltransferase targeting cadherins 2)
- MEF2D (myocyte enhancer factor 2D)
- PDAP1 (PDGFA associated protein 1)
- BRD2 (bromodomain containing 2)
- DDX1 (DEAD-box helicase 1)
- ZMIZ1 (zinc finger MIZ-type containing 1)
- PCM1 (pericentriolar material 1)
- KLC1 (kinesin light chain 1)
- STAT3 (signal transducer and activator of transcription 3)
- ITGAV (integrin subunit alpha V)
- KCTD3 (potassium channel tetramerization domain containing 3)
- PDE4D (phosphodiesterase 4D)
- ROCK1 (Rho associated coiled-coil containing protein kinase 1)
- NRP1 (neuropilin 1)
- RUNX1 (RUNX family transcription factor 1)
- RNASEH2A (ribonuclease H2 subunit A)
- PDGFRB (platelet derived growth factor receptor beta)
- CRH (corticotropin releasing hormone)
- EIF4G1 (eukaryotic translation initiation factor 4 gamma 1)
- AKAP9 (A-kinase anchoring protein 9)
- RIGI (RNA sensor RIG-I)
- PRP4K (pre-mRNA processing factor kinase PRP4K)

Decreased expression (100):
- HSPA5 (heat shock protein family A (Hsp70) member 5)
- LSAMP (limbic system associated membrane protein)
- VCL (vinculin)
- GAPDH (glyceraldehyde-3-phosphate dehydrogenase)
- HSP90B1 (heat shock protein 90 beta family member 1)
- EXT1 (exostosin glycosyltransferase 1)
- COL1A1 (collagen type I alpha 1 chain)
- TPT1 (tumor protein, translationally-controlled 1)
- CCDC47 (coiled-coil domain containing 47)
- UBR5 (ubiquitin protein ligase E3 component n-recognin 5)
- TRIB2 (tribbles pseudokinase 2)
- COL3A1 (collagen type III alpha 1 chain)
- P4HB (prolyl 4-hydroxylase subunit beta)
- DTNA (dystrobrevin alpha)
- RPS24 (ribosomal protein S24)
- FAM13A (family with sequence similarity 13 member A)
- FNDC3B (fibronectin type III domain containing 3B)
- TLE4 (TLE family member 4, transcriptional corepressor)
- RPL19 (ribosomal protein L19)
- TAF1D (TATA-box binding protein associated factor, RNA polymerase I subunit D)
- KDM3A (lysine demethylase 3A)
- RPL38 (ribosomal protein L38)
- IRF2BP2 (interferon regulatory factor 2 binding protein 2)
- HELZ (helicase with zinc finger)
- DSCAM (DS cell adhesion molecule)
- TPM1 (tropomyosin 1)
- WDR45B (WD repeat domain 45B)
- NREP (neuronal regeneration related protein)
- IER3 (immediate early response 3)
- TOP2A (DNA topoisomerase II alpha)
- NRG1 (neuregulin 1)
- HIF1A (hypoxia inducible factor 1 subunit alpha)
- MDM2 (MDM2 proto-oncogene)
- ASCC3 (activating signal cointegrator 1 complex subunit 3)
- SPAG9 (sperm associated antigen 9)
- ARF1 (ARF GTPase 1)
- RPL34 (ribosomal protein L34)
- MED13 (mediator complex subunit 13)
- PCDH9 (protocadherin 9)
- RPL35A (ribosomal protein L35a)
- RPLP1 (ribosomal protein lateral stalk subunit P1)
- VMP1 (vacuole membrane protein 1)
- NAMPT (nicotinamide phosphoribosyltransferase)
- FNBP1 (formin binding protein 1)
- MBD5 (methyl-CpG binding domain protein 5)
- WDR26 (WD repeat domain 26)
- NUCKS1 (nuclear casein kinase and cyclin dependent kinase substrate 1)
- RPL31 (ribosomal protein L31)
- MARCHF6 (membrane associated ring-CH-type finger 6)
- MTHFD1L (methylenetetrahydrofolate dehydrogenase (NADP+ dependent) 1 like)
- SLC38A2 (solute carrier family 38 member 2)
- MAML2 (mastermind like transcriptional coactivator 2)
- ACTG1 (actin gamma 1)
- MDGA2 (MAM domain containing glycosylphosphatidylinositol anchor 2)
- OGA (O-GlcNAcase)
- FKBP10 (FKBP prolyl isomerase 10)
- PCNP (PEST proteolytic signal containing nuclear protein)
- RBMS3 (RNA binding motif single stranded interacting protein 3)
- PTPRD (protein tyrosine phosphatase receptor type D)
- RAP1B (RAP1B, member of RAS oncogene family)
- SCD (stearoyl-CoA desaturase)
- PCBP3 (poly(rC) binding protein 3)
- HAND2 (heart and neural crest derivatives expressed 2)
- SEC31A (SEC31 homolog A, COPII component)
- NUFIP2 (nuclear FMR1 interacting protein 2)
- IGF1R (insulin like growth factor 1 receptor)
- PRKRIP1 (PRKR interacting protein 1)
- P4HA1 (prolyl 4-hydroxylase subunit alpha 1)
- POLR2A (RNA polymerase II subunit A)
- VIM (vimentin)
- GARS1 (glycyl-tRNA synthetase 1)
- HNRNPK (heterogeneous nuclear ribonucleoprotein K)
- TNFRSF10B (TNF receptor superfamily member 10b)
- HDLBP (high density lipoprotein binding protein)
- VDAC1 (voltage dependent anion channel 1)
- FAM162A (family with sequence similarity 162 member A)
- ITPRID2 (ITPR interacting domain containing 2)
- PTMA (prothymosin alpha)
- RBM39 (RNA binding motif protein 39)
- ADGRG6 (adhesion G protein-coupled receptor G6)
- SLC25A37 (solute carrier family 25 member 37)
- WSB1 (WD repeat and SOCS box containing 1)
- INTS6 (integrator complex subunit 6)
- MAP3K2 (mitogen-activated protein kinase kinase kinase 2)
- ZBTB20 (zinc finger and BTB domain containing 20)
- LCORL (ligand dependent nuclear receptor corepressor like)
- SEPTIN2 (septin 2)
- CEP95 (centrosomal protein 95)
- HNRNPH1 (heterogeneous nuclear ribonucleoprotein H1)
- TRMT11 (tRNA methyltransferase 11)
- FNDC3A (fibronectin type III domain containing 3A)
- SEC24D (SEC24 homolog D, COPII component)
- PNRC1 (proline rich nuclear receptor coactivator 1)
- SLC25A36 (solute carrier family 25 member 36)
- RPTOR (regulatory associated protein of MTOR complex 1)
- PSMD3 (proteasome 26S subunit, non-ATPase 3)
- SMYD3 (SET and MYND domain containing 3)
- YWHAE (tyrosine 3-monooxygenase/tryptophan 5-monooxygenase activation protein epsilon)
- ERRFI1 (ERBB receptor feedback inhibitor 1)
- S100A6 (S100 calcium binding protein A6)

Gene list: Afatinib_CHP-212
Afatinib perturbation in CHP-212 cell line (Tahoe Therapeutics)
